Gene list: BRD-K35288418
Species: Homo sapiens
Database: Harmonizome dataset LINCS L1000 CMAP Chemical Perturbation Consensus Signatures
Set type: small molecule perturbation
Association: gene-small molecule associations by differential expression of gene following small molecule perturbation
Measurement: gene expression by L1000 assay

Increased expression (228):
PARP16, RXRA, ADAP1, MYD88, RIBC2, ZSCAN31, PEX11A, CBY1, PLEKHA2, TAAR5, RNASEL, ADAM29, LY6E, PHEX, POLM, MRM2, ASF1B, EPHB4, POLDIP3, N4BP2L2, PPP1R1A, VAPB, AGPAT3, POM121L9P, KRI1,
GPM6A, GAPDHS, ZBTB48, SLC11A1, POLDIP2, STIMATE, GGA2, CDT1, GPR132, HEXA, TRABD, SIM2, PILRA, IPO8, WNT4, BRWD1, OAZ2, SNRPD3, ZDHHC4, TPRA1, CCNO, PAFAH2, SCN2A, AP3S2, SFMBT1,
EFNA4, FGFR3, NADK, CYP4F3, RHPN1-AS1, SLITRK2, APOL6, COL4A5, GFUS, TST, FOXJ2, TSGA10, AKAP3, SLC2A8, ANKRD36, PYGB, ATP2B2, PPCDC, SLC7A4, PLPPR2, ANGEL1, RAB30, PKMYT1, H2AC25, MST1,
PRKACA, PIGB, PDXK, SIDT1, PLXNB3, THOC5, APOBEC3C, DEDD, SMG9, PRR11, PLA2G7, NOTCH4, FBXO41, HTR4, VIPR1, ONECUT1, MCAT, NUDT2, SPR, CAMK2N1, IGFBP3, PLA2G5, ZC2HC1C, TKFC, INTS1,
IRF5, PMS2P3, PGM5, DCAF15, PATJ, GPRIN2, DKK3, CMPK1, GSTM1, FAM153A, NXPH3, INSL4, C5AR1, AMBN, IDUA, SLC7A11, SLC16A10, MPST, TREM1, LOXL3, PMS2P5, PDE8B, CRB1, SH3GLB2, SLC7A7,
ZNF3, APH1B, TMED1, RPS4X, RWDD2B, CCT8, POLR2D, MPHOSPH8, MEPE, ELP5, LHX2, ASB4, LRRC49, ARNT2, EIF2AK2, KCNN2, CATSPERB, HTR1D, P2RY1, AQP9, DCAF11, HOXD11, HIRA, RWDD2A, CHAF1B,
CKAP2, RABL6, GJA5, RAD54L2, CNNM3, GAD2, BTD, GPC1, IFNA14, NUDT11, INF2, CENPM, MAP3K5, DNMT3L, SLC22A14, IL1R2, NDUFA6, AMHR2, OR1A1, NCKIPSD, DLK2, ZFYVE9, ALDH3A1, ANKEF1, SLC26A6,
ATRNL1, RAD54B, CHMP4A, CWH43, GSTM2, ZNF286A, PSMC1, ZNF177, CTLA4, RPUSD2, FRMPD4, GPC5, BLMH, PEX2, CYB5R3, RARRES1, PLK1, AAAS, MKI67, NOL4, TACR2, MTCH2, PIK3R3, CTPS2, ERMP1,
BECN1, HERC5, PRELP, AGBL2, NR2E1, ADCY6, LIMK2, TTC12, CYB561D2, EMC9, TRIM5, PGRMC2, PRAMEF11, THAP7, FURIN, ARRB2, KPNA1, ILK, MRTFA, OAZ3, PIP5K1A, TMEM45A, SQOR, PTAFR, SPAG1,
LDB3, SP4, NAXD

Decreased expression (203):
SEM1, OLFML3, DUSP6, SPRY2, DDR2, LIMA1, MCAM, HADHB, TOX, PARL, BCCIP, ITGAV, TAC3, KCTD12, ITGA4, VCL, HMGA2, POP5, C1orf54, SPATS2L, ZNF423, FTSJ1, ACSS3, FAM131A, SERPINB1,
TNIP2, TBCB, KDR, TIMP3, GPR20, VIM, ANK2, WDR45B, RND3, PFN1, COL6A1, AIM2, PPA1, CXCL14, VPS8, AVL9, BRIX1, ADAMTS1, ERC1, CLIP1, SPRY1, PPFIA1, GOLIM4, PRKCQ, ARMCX2,
SFSWAP, NES, ZMIZ1, IGF2BP2, CTSK, MYL9, PCDH12, BHMT2, ICAM1, CCND1, STAB1, TFPI, ADGRL2, PCDH17, CD3D, SOWAHC, PUS1, MAN2A1, SPRY4, ANKS1A, MYF5, ICAM2, CXCR4, TTC28, STX18,
STAT6, IL6ST, JMJD1C, ATP2A2, FABP4, KRT75, RAB7A, PDS5A, MED17, ACTA1, YRDC, TSC22D2, DDAH2, OGDHL, MMP2, TRPV2, MMS19, RIN2, IL24, NISCH, MAFF, CCN2, ACVR1, RGS5, TRIO,
SCARF1, MACF1, MCM2, ZFP36, MFAP4, CUTA, KLF7, EFNB2, NME7, UBE3B, GMEB2, MAP4K3, MYBPC2, KLF12, RNF44, ZNF154, CD248, OGFOD1, COG7, FAM107A, CREB5, MRPS30, ABAT, PCDHB11, NOL10,
PTP4A2, RAB1B, ZNF639, GCFC2, FAM110B, TNNI1, IST1, HAND1, RNF4, DENND5A, UTP20, LRRC17, GLS, CD34, KRT1, GUCY1A2, TLE1, UBE2N, PTPRE, BDH2, PPP2CB, CUBN, SOCS1, SLIT2, SLC28A1,
FBXW10B, ACE2, TENM4, THBD, TRDMT1, PLA2G4C, SAMD4A, GEM, ADGRL4, SF3B1, NMRK1, CCL21, FADD, IL11, GTF2E2, OPA1, CH25H, ADAM12, NDUFA10, NLGN1, CLEC3B, ARMCX1, WWC3, HHEX, ACTC1,
DYNC1LI2, CFDP1, DACT1, EDNRB, BCL2, ATP6V1B1, PPRC1, INTS9, LEPROTL1, ATP6V0A2, DUSP5, SPARCL1, LASP1, FAIM, COX6A1, BMP2, SPANXD, BBS9, RET, NPPB, ADD1, TMEM120B, CYTL1, AGAP1, STK17A,
H2BC3, NR2C1, TAC1
